AK4
Homo sapiens, Harmonizome dataset LINCS L1000 CMAP CRISPR Knockout Consensus Signatures

adenylate kinase 4. This gene encodes a member of the adenylate kinase family of enzymes. The encoded protein is localized to the mitochondrial matrix. Adenylate kinases regulate the adenine and guanine nucleotide compositions within a cell by catalyzing the reversible transfer of phosphate group among these nucleotides. Five isozymes of adenylate kinase have been identified in vertebrates. Expression of these isozymes is tissue-specific and developmentally regulated. A pseudogene for this gene has been located on chromosome 17. Three transcript variants encoding the same protein have been identified for this gene. Sequence alignment suggests that the gene defined by NM_013410, NM_203464, and NM_001005353 is located on chromosome 1. [provided by RefSeq, Jul 2008] (NCBI Entrez Gene Database, 205)

Link: https://ncbi.nlm.nih.gov/gene/205
Set type: gene perturbation
Association: gene-gene associations by differential expression of gene A following perturbation of gene B
Measurement: gene expression by L1000 assay

Increased expression (247):
COL11A1 DHRS2 COL6A2 CCNB1 KIF20A SRGN COMP AEBP1 MAN2A1 LGALS1 SUB1 FGFR3 HS2ST1 CA12 C2CD5 ITM2A MSX1 CPE PRKD3 IGFBP4 THY1 PBK FABP1 LMO2 FOXF1
TFPI RHOB COL10A1 DCXR MAOA NELL1 RPS6KA5 SPARCL1 CRABP2 CD93 COL15A1 SORD NFE2L2 PNMA1 ASPN VCAM1 AGR2 CDC20 PMP22 KCTD12 NUSAP1 CRIP1 EIF4G1 TGFBR3 TGM2
FST LRRC15 MMP2 GREM1 CDC7 SLC39A6 SERPINF1 CDKN2C AQP3 S100A2 GUCY1A1 ANPEP AHNAK ESR1 KIF14 MYH11 HEPH SERINC5 LAMP5 CLDN3 ATAD2 ALDH1A2 PRC1 TIMP3 NRGN
KCTD5 CD99 PWP1 FCGBP ARL6IP1 DIO2 ABAT SLC25A13 MECOM CLDND1 CEP55 CBX1 BIRC2 COL6A1 ANGPTL2 FZD2 FABP4 COL6A3 KIF23 SRP72 TAB2 CRTC3 SEPTIN7 LRP8 CCNC
MFAP4 ENO2 MFAP2 PRUNE2 RNF130 REG3A MPZL2 PURA CLPX CTSK GCH1 PPARG VPS28 ANP32E DPP8 SPINK1 NBPF10 TSPAN7 RGS5 GNAS CHKB NUCKS1 YTHDC2 STEAP1 TMEM106C
SETBP1 SDC2 PDLIM3 IQGAP2 HLTF SLC38A1 H1-0 BRD2 TFF1 TSPAN5 HOPX MEIS2 NTRK2 C1orf115 GPC3 KMT2A WWC3 PCCA PPA2 MATN2 SPEN SCUBE2 DACT1 PCP4 NETO2
STAT1 PLK1 CDKN3 PDP1 SPC25 COMMD10 DNMT1 CCP110 DUSP3 LPP CTNNAL1 BCAR3 HIPK1 CDC42SE1 DCK RAP1GDS1 GSTM3 PIAS1 BEX3 LMNB1 MECP2 SPRY1 PLAT PPP3CA UBR5
GLO1 ZEB1 TBL1X FBXO21 TDP1 DLGAP5 GNAQ SERPINA6 HAT1 PODXL COL3A1 CRISPLD2 NR2F1 CENPE ANO1 ZBTB35 KIF2A ANP32A HEY1 ISG15 PTK2 EFHD1 ENOPH1 THBS2 INSIG1
ZW10 MAN1A2 DPYSL3 BGN TMEM158 DDHD2 TMED5 CERK NR2F2 IRF7 UBR7 CTSZ VWF THBS1 PDLIM1 GMPR COL4A2 FNBP1 DACH1 IGFBP5 EMP2 FOXM1 MDK SNAP25 IGFBP2
SLC39A4 MGP SLC12A2 ENPP4 ARMCX3 MAP2K6 MOCS2 RAB11A GINS1 RPA3 FZD6 MAPK9 PRKACB KRT19 PPAT P2RY14 HNRNPA2B1 KCTD9 HYOU1 TNC PAPSS1 MMP13

Decreased expression (229):
TM4SF1, KRT14, SLPI, RRAGD, IRS2, KRT17, IGLL1, SFRP1, LTF, H2AC6, CRYAB, MME, AKR1B10, TUBB2A, EIF5A, GABRP, FIS1, CXCL12, PSAP, KRT16, GPNMB, SERPINB2, KRT6B, IKBKE, DIPK1A,
AKR1C2, S100A9, FOSL2, UCHL1, TXNDC9, MVP, GPX4, ECM1, KRT15, ETFB, TCL1A, CDKN1A, CHAC1, GPR137B, KRT6A, SPRR1B, ITGA3, S100A11, IL32, CXCL8, MALL, TUBB2B, GPX3, FTH1, PIN1,
CD52, S100A7, IFRD2, KANK1, ALOX5AP, SPRR3, VDAC1, EREG, ROBO1, BUD31, NES, DNAJB1, BCL2A1, SMCO4, SLC18A1, AKR1C1, AUTS2, ANXA3, MCOLN1, IFI6, BHLHE41, PLPP2, SPRR1A, ELANE, CAPN3,
HLA-DQA1, CTSG, AOC1, COL4A3, AOX1, SOX11, GPX1, S100A8, CTBP2, COG7, VPREB1, APOD, MYB, CITED2, ARMCX1, H1-2, AZGP1, CD38, MYBPC1, PCNA, RFTN1, S100P, TACSTD2, DDR2, RALA,
FN1, CYP1B1, SPRR2B, EPHX1, PIP5K1B, CRISP3, ACTA1, FGG, TUBA4A, COCH, CYBB, BAMBI, BIN1, TMC5, VGLL4, SLC6A14, PI3, NDUFB7, BBOX1, CEMIP, PADI2, PPFIBP2, TBC1D4, C5AR1, QPCT,
SLC44A4, ZNHIT1, BIRC3, LYRM4, ATF3, DNTT, GPC4, GSTT1, TRIM29, SLC75A1, KRT5, SERPINB5, PPL, TNNC1, H2BC5, TRIP6, KAZN, ACAA1, HBD, LCP1, MIA, AK1, TIMM13, KHDRBS3, FZD5,
DSG3, PRTN3, SLC67A1, HSPA1A, SLC1A1, ALDH3B1, CD55, PMAIP1, VNN1, OXTR, VEGFA, EFNB2, NPIPB3, ABCA1, EPCAM, TARBP1, OXA1L, AZU1, SCGB1A1, INHBA, EPS8L2, SERPINB3, ADAM10, SFTPD, SDC1,
HMOX1, TPD52L1, POU2AF1, AAMDC, KRT23, TFPI2, HSPB8, KRT7, NOX4, RCAN1, HDAC9, GRN, GABARAPL1, GALNT14, TSPO, TPM2, HSPB1, EGR1, SCEL, VLDLR, S100A12, AKR1B1, P4HA2, JUP, FNDC3B,
GSTP1, TOX3, PDZK1IP1, TNNC2, ARG1, BSG, CES1, CD151, PTN, ADIPOQ, AKIRIN1, CRCT1, PERP, NR4A2, PYGB, DSP, CALML3, TSPAN8, KLK11, LY96, YBX3, PACSIN2, LIMCH1, TGFA, ZIC1,
SFTPB, MPO, NPY, CCN2
